# CCNDBP1

Organism: Homo sapiens
Source: CM4AI KOLF21J CRISPRi Gene Perturbation Atlas, Harmonizome

Up-regulated genes (309):
NLRC3 SLC35D3 TSR1 NID1 IGSF23 KCNA7 FAM186B LOC107986837 NUDT19 PLA2G2A TWIST2 TBCCD1 WNT2 PKIB DOCK7 IGDCC3 SLC10A6 HLA-DOA CARD9 HRH1 TLR5 FAM186A UBE2NL PBOV1 EXOC1L
KLK3 ADAM11 IRS2 GBP4 PADI4 NHLRC4 MPEG1 COL11A2 BTBD16 DLX3 SAR1A GDAP1 SYTL5 GRIP1 TPRX1 SLC5A9 MLN CELA1 ATP13A4 L3MBTL2 CIMAP1D APOA1 CCDC42 PDYN KCNMB2
MAB21L1 CLRN1 ZPLD1 CLDN14 MORC1 AP2M1 CCDC88B LOXL4 GNG5B TLR8 SPTBN5 HMGCR RAPGEF4 HS3ST6 RSPO3 EMP3 SPINK4 MS4A14 GDF6 CD86 CLIP4 LILRB3 CIMIP3 BHLHA15 HBS1L
NELL1 ZNF441 STC1 NRROS KIAA0825 C16orf78 DQX1 TPPP RS1 TAT CXCL2 MAU2 PTP4A1 SDS PWWP4 KIF4B SLC26A4 NXN GLA ADIRF CASC3 CPA6 OXT GOLGA7B CSNK2A2IP
KLK4 PTGS1 CES4A OTOP3 UCN CCDC116 NANOS3 MNAT1 TSGA13 ZNF12 SLC31A2 ABCG5 RAX SOBP HRH3 MTX2 SERPINB3 GSTT2 LMNB2 CARNS1 VCX2 KASH5 CRYGN TMEM176A EFHB
FGF9 CCN3 GPR55 RAB36 NCMAP RELN AP3B1 VCX BIN2 DNAAF3 HMGCLL1 PDE2A LMBRD2 SLC26A3 TRMT10A RNF32 RASL10A FXYD2 FAM161B GPR83 COX6B2 CST7 PAG1 TLE6 C11orf87
MEP1B WDR93 GGTA1 CAND1 GASK1B VAX2 NPIPB15 PDE11A AQP9 ATP1A4 NCCRP1 DCC PTGDR TRAPPC2 JCHAIN MGAT5 OR51I2 ZNF835 FAM180A AKAP3 CCDC170 IFT20 PNMA8C BHLHE40 FCN3
SPNS2 OR2A1 HACL2 DLG4 PRSS22 GPBAR1 HUS1B PRRT2 ARL10 ZSWIM2 PDLIM1 DLL4 COQ5 TRAPPC13 SPDYE6 MPL TPP2 MAGEC3 SLC30A4 BARHL1 ARHGEF11 EIF6 TMIGD2 SPINK9 TXNDC5
NIPAL4 CIB4 NIBAN3 MEP1A SLC36A2 CXCR5 GCOM1 TEX46 DNAJA1 ACTL10 S100G TAF7L HIPK1 PSMC1 RNF227 KLK12 LDLRAD2 BPIFC EMP1 C11orf65 HK1 GUCY1B1 LRRTM4 ASB12 GSTM2
GJD2 ZNF141 SYCP3 ALDH8A1 MRPL3 CDR2 UGT1A8 RAET1E DEPP1 GSTM5 CCDC38 PPP1CC TEX48 SDR42E2 ROM1 POM121L2 OTOF WDR83OS CPHXL2 AGXT2 SORBS2 THRSP ADAM18 CHRD RBP4
CD274 HLA-DOB ACTA1 UNC50 NACC2 KRT80 MAP4 SFMBT2 TNFRSF14 PARM1 CCL5 ZNF148 KLLN UBE2G1 TXLNB H3C13 NR1D1 ADRB2 AZIN2 RABGEF1 PAX4 FAIM2 SALL2 AMER2 TCHH
FGF18 SLC4A1 HRG PRR29 NOD2 SRD5A2 CCDC78 PCDHB11 LGALS4 OR2A7 BTG4 GH2 AGR2 CNTF GLS APLN PNLDC1 VNN2 ACR SNCA EBF2 NPFF ILKAP NPFFR1 LRRC24
FPR1 MAF FZD1 APLP2 CFAP97D2 ZBTB16 RGPD4 ARFGAP2 TMEM81
